CB-13-ZM96_0.01uM
Homo sapiens, Harmonizome dataset NIBR DRUG-seq U2OS MoA Box Gene Expression Profiles

Dose=0.01uM, 5-chloro-N2-(4-(1-cyclopropylpiperidin-4-yl)-2-fluoro-5-methylphenyl)-N4-(5-methyl-1H-pyrazol-3-yl)pyrimidine-2,4-diamine (Novartis, 44612496)

Link: https://pubchem.ncbi.nlm.nih.gov/compound/44612496
Set type: drug perturbation
Association: gene-drug perturbation associations by differential expression of gene following drug perturbation
Measurement: gene expression by RNA-seq

Increased expression (1):
- ARF6 (ARF GTPase 6)
